Set: CPC010 MCF7 24H-BRD-K99633092-10.0
Species: Homo sapiens
Database: Enrichr library LINCS L1000 Chem Pert
Set type: genes differentially expressed after treatment with a drug or compound
Resource: https://clue.io/

Up-regulated or higher (51):
CYP2J2 USP14 ZSCAN16 GATA1 CALY ACBD3 CEP85 ZP2 CDH10 CYB561 ZZZ3 AASS ZNRF4 SMC1A ZSCAN12 ZPBP POLR1HASP CHRNA9 AK2 CDKN2A CD81 ZNHIT1 CACNA1I ZRSR2 ERGIC3
CREB1 EP300 B3GALT1 CLN3 PKP3 BUB1 ZZEF1 ZNF93 ADH5 UBQLN2 PTK2B DEXI ARHGAP25 SH3BP5 ZNF839 GLP2R APOE ARMCX6 LIMCH1 BNC2 ZYX MAU2 SYNGR3 ZNF84 CASKIN2
ADA

Down-regulated or lower (38):
DUSP1, CDC16, PRUNE1, KCND3, GFI1B, EGFR, STAT5B, CAPNS1, LSR, BABAM2, RASGRF1, PGGT1B, DENND3, ZNF783, GABBR2, CNOT8, CXCL2, KARS1, FXR1, PDE4DIP, ANK1, DUSP7, AHCYL2, CTSE, PTPN21,
CDC14B, ASMT, PARD3, PIK3R3, CCNH, HYOU1, ZWILCH, ATP9A, ALG8, APRT, ZNHIT6, ZXDC, ZNHIT2
